Set: MAP3K7 KD HUMAN GSE52452 SAMPLE 1810
Species: Homo sapiens
Database: KEA3, kinase perturbations GEO library
Content: genes that change after a single kinase is perturbed (GEO study)

Genes (311):
ABCG2, ACAA1, ACADSB, ACE2, ACER2, ACOX1, ACOX3, ACOXL, ACSF2, ACSL1, ACSM6, ACSS2, AIM2, ALAS1, ALDH1A1, ALDH3B1, ALDH3B2, ANKRD19P, ANKRD22, ANKRD52, AOC2, APOL1, APOL2, APOL4, ARHGAP20,
ARHGAP42, ARRB1, ASNS, ATOSA, ATP2B4, B3GALT5, B4GALT4, BAMBI, BCAS1, BCL3, BCL6, BHLHE41, BIRC3, BMP3, BPGM, C1orf116, C1orf210, CARD19, CCDC146, CCDC169, CCDC69, CD96, CDH26, CDKL5, CEACAM5,
CEACAM6, CEACAM7, CEMIP2, CGN, CHAC1, CHKA, CHN2, CITED2, CLCA4, CLEC12A, CMYA5, CNTN3, CPEB4, CRYBG2, CTSS, CXCL8, CYP2C18, CYP3A4, CYP3A5, CYP3A7, CYP4F12, CYP4F3, CYP4Z2P, CYRIA, CYSTM1,
DAPK1, DENND2C, DIO2, DOCK8, DPP3, DUSP10, DUSP4, EDN1, EHD4, ELF3, EPHA2, ERI1, ERP27, ESRP2, ETV3, FBXO32, FBXW10, FER1L4, FGD3, FHIP1A, FLG, FMO9P, FREM1, FRY, FUT3,
FZD4, GALM, GALNT4, GBA2, GBP2, GBP4, GCA, GCLC, GDF15, GDPD3, GK, GLCCI1, GLRX, GNE, GOLGA7B, GPLD1, GRHL1, GRHL3, GSDMB, GSTA1, GSTA2, GSTA4, GTF2B, H2BC12, H4C8,
HBEGF, HCAR3, HID1, HKDC1, HMOX1, HPGD, ICA1, IFITM10, IGSF5, IL1R1, IL1RN, INHBA, INSIG1, INSR, IRF1, ITPR1, KCND2, KCNK5, KLRC4-KLRK1, KRT80, LCN2, LGALS3, LGALS9C, LINC01559, LINC02901,
LIPK, LLGL2, LOC100287869, LOC645188, LPCAT4, LSS, LXN, LY6D, MAOA, MAP3K7, MB, MCCC1, MGAT4A, MICAL2, MINDY1, MIR28, MIR29C, MIR519B, MOB3C, MPP7, MSMO1, MTUS1, MUC1, MUC20, MXD1,
MYLIP, MYPN, NANS, NCEH1, NFE2L3, NFKBIA, NFKBIZ, NRXN3, OAS1, OCR1, OTUD7B, OVGP1, OVOL1, P3H2, PADI1, PAN2, PDE7B, PELI2, PEX19, PFKFB2, PIK3C2B, PIK3R3, PKIB, PLA2G2A, PLA2G2F,
PLA2R1, PLAC8, PLCE1, PM20D1, PNPLA2, PPFIBP2, PPL, PPM1L, PPP1R12B, PPP1R3B, PPP2R1B, PPT2, PRICKLE1, PRKCB, PRR15, PRR15L, PRR32, PRSS22, PSCA, PTGER4, PTX3, QTMAN, RAB11FIP1, RAB11FIP4, RAB27B,
RAB3B, RALGAPA2, RASSF2, RASSF5, REN, RHPN2, RNASEL, RNF152, RWDD2A, S100A12, SAMD12, SASH1, SCD, SCEL, SCNN1B, SCNN1G, SEMA7A, SERPINB1, SGK1, SH2D1B, SH3TC2, SLAMF7, SLC14A1, SLC17A5, SLC22A5,
SLC26A9, SLC29A3, SLC37A2, SLC40A1, SLC5A7, SLC8B1, SLC9A2, SLC9A4, SLC9A7, SMG8, SNORD37, SNORD59B, SORBS2, SORD, SPINK1, SPRR1A, SPRR1B, SPRR3, SPTLC3, SPTSSB, SQSTM1, SREBF1, ST3GAL1, STC2, STS,
SULT1B1, SYT16, SYTL2, SYTL5, TBC1D30, TBC1D9, TBL1X, TCIM, TDG, TDO2, TFF1, TGFBR3, THUMPD3-AS1, TJP2, TMEM45B, TMPRSS2, TNFAIP2, TNFAIP3, TOX3, TPK1, TRIB2, TRIM22, TRIM31, TRIP4, TRPV6,
TSPAN2, TSPAN5, UNC5B, VGLL1, VILL, VTRNA1-1, VTRNA1-3, XDH, ZMAT3, ZNF165, ZNF552
